Gene set: SUSD2
Species: Homo sapiens
Database: Harmonizome dataset CM4AI KOLF21J CRISPRi Gene Perturbation Atlas
Description: sushi domain containing 2.  (NCBI Entrez Gene Database, 56241)
Set type: gene perturbation
Association: gene-gene perturbation associations by differential expression of gene A following perturbation of gene B
Measurement: gene expression by RNA-seq

Increased expression (266):
ZNF99, PCDHB6, BTLA, ELMO3, OR10A2, SLC25A45, DUSP10, OR2AG1, CCL5, KCNJ9, SIGLEC7, FBXO4, AKR1C2, NXPH4, PRELP, HBA2, AKAP5, HRH4, HMGCLL1, PLEKHG7, SLC5A9, NPPC, ALOX15, CD1D, TXNDC8,
HCRTR1, C11orf86, REN, OTUD6A, TSHZ1, CYP27B1, NMUR2, RTP3, CLCF1, RAMP3, LHX6, PANO1, RNASE9, PCDHGA12, NR2F1, LGALS4, MYO16, ATOH1, CXCL1, TRPV2, CA7, PTGER1, CACNG1, TMEM79, LCN12,
KCNE1, CBY3, NEUROG2, IL2RB, NRSN1, OR5H2, PRR20G, UNC93A, BEND2, TAS2R60, CLDN14, PNLIPRP1, AHNAK2, FMOD, CEACAM5, RSPH4A, MUSTN1, APOBEC3G, FAM13C, DDC, PLG, EXOC1L, RPS21-DT, C20orf204, H3-7,
TMEM270, GARIN6, TMEM273, CFAP119, MINAR1, CFAP65, CAVIN2, TMPRSS6, SRPK3, OR52E4, PRR4, LEF1, TLR7, IL5, UROC1, ARHGAP9, GOLGA6L4, MAGEB2, CLDN5, PTPRQ, FOXD1, ATP2B3, NR0B1, TAS1R1, SMTNL2,
MAGIX, HTR3E, ARL14EPL, GATA1, PARVG, MROH5, CCDC42, DLK2, PRG4, ASIC3, ACOT1, PLA2G2C, TMEM253, P2RX7, C1orf105, HPCA, PHOSPHO1, HMGB4, MOS, CNTF, CLDN34, CTRB1, ANKRD62, RUFY4, SLC7A4,
POU3F3, ABCA10, ERP27, CARD6, C5AR1, ACKR3, WDFY4, TCIRG1, GPR146, GSTT2B, LYG2, BTNL3, NTN5, VWA3A, IL1A, SSC5D, ZNF843, FCRLB, ACSL5, TPPP3, VSTM1, FGR, APBB1IP, BAHCC1, PKHD1L1,
HSPA1L, IBSP, ZNF784, CYP1A1, TMEM31, CD52, HUS1B, OTOP2, TRIM50, POU4F1, MT1A, SAP25, POPDC2, LPO, LOXL4, CIB3, KCNH3, OXER1, GSDMA, TTC32, GOLGA8M, TTC36, CCDC170, AHSG, HEPACAM,
TMEM81, PF4V1, GGN, PPP1R3G, TGM4, BHLHA15, SLC34A2, ETV3L, CD101, BTG4, GH1, PCSK1, VTCN1, GPRC6A, POTEF, ACTR3C, TEX29, LAMP3, PRAP1, VPREB3, ART1, SNX15, C3orf62, ZNF221, GALNTL6,
FANK1, OMG, FGFR1OP2, N4BP2, DACT3, CIDEB, MYO7A, CYTIP, ARSA, KCNAB3, EVA1C, KIAA1191, FCSK, RBKS, RP1L1, PRODH, IP6K2, AZI2, TUBE1, AGPAT2, SIRT4, CBR1, KLF9, SFXN5, SIX4,
UNC45A, PITPNB, SLC38A12, SLIT3, CISD1, KHDRBS3, GTF2A2, FRMD5, CYB5R3, SPATC1L, ALDH7A1, RAP2C, PCBP2, MED14, PCNT, ZSWIM5, UBE2T, CWC22, PIN1, PLEKHG3, F2R, GRID2IP, R3HDM1, GTF2E2, MDH1B,
CEP20, ANAPC16, NUDT7, ACSL1, WARS1, FGD3, ATP6V0A4, NASP, KCNV2, GPBP1L1, BRAP, C19orf44, MYL12B, JPH1, POC5, ISCU

Decreased expression (142):
SLCO4A1, CCDC160, C9orf43, NOS3, TLR3, LDHC, HSF5, PCDHGA9, APOB, TRIM15, ABCG8, ERICH5, SLC1A2, CSGALNACT1, TFEB, PGLYRP1, VCX3B, GPR83, CA4, TIE1, SERF1A, MS4A5, FAM161B, MYCT1, GRM6,
TBX6, NSG2, SEC14L4, H2BC13, ABI3, CLTRN, RASGRP3, ABCC3, SLC35D3, IL15RA, KCTD19, DUSP2, DHFR2, FGF22, SCN2A, IFT70A, ARG1, SLC47A1, DNAI3, FIMP1, TNPO3, CCDC90B, WDR11, ZSCAN16, CNRIP1,
NPR1, SLIT2, CA5B, PYCR1, PGAP3, S100A11, HYOU1, PCDHGA6, PRKCD, PLEC, PARS2, PPP2R2A, ADAMTSL4, TNFRSF25, ADPRHL1, ZDHHC11, NCOA6, FREM2, CCDC39, KRTDAP, RHOU, ZNF415, FADS2, PRLR, CCL2,
LAMTOR2, C5, TPD52L2, AGTPBP1, RPS6KB2, ZBTB5, TROAP, TUG1, MTG1, MRRF, NTMT2, GFUS, C4orf51, LOC107985101, STYK1, TMEM177, RUMY1, FSCN1, FCGBP, ZNF599, CLSTN2, CNOT4, VEGFB, PIK3C2B, ATG2B,
SERPINB6, GOLGA6L9, IFITM2, RFK, NDUFB6, SPA17, ZNF628, GABRB3, RAP2A, SLC18A2, ZNF862, RIC1, BTBD6, TRIM54, TTC6, CSRNP2, MMP15, SAMD13, MRFAP1L2, STPG4, DIDO1, FAM114A1, MOSPD1, MINDY4, ST14,
APBA1, ZNF177, DDX31, DNAJC6, TIGD5, C2orf76, MAPK8IP1, GTPBP4, MCPH1, DHCR24, ST3GAL5, SUCLA2, IGFBP6, LNPK, ERI2, JUP, UBE2D4
